CTNNBL1
Homo sapiens, Harmonizome dataset CM4AI KOLF21J CRISPRi Gene Perturbation Atlas

catenin, beta like 1. The protein encoded by this gene is a component of the pre-mRNA-processing factor 19-cell division cycle 5-like (PRP19-CDC5L) protein complex, which activates pre-mRNA splicing and is an integral part of the spliceosome. The encoded protein is also a nuclear localization sequence binding protein, and binds to activation-induced deaminase and is important for antibody diversification. This gene may also be associated with the development of obesity. Alternative splicing results in multiple transcript variants. A pseudogene of this gene has been defined on the X chromosome. [provided by RefSeq, Jul 2013] (NCBI Entrez Gene Database, 56259)

Set type: gene perturbation
Association: gene-gene perturbation associations by differential expression of gene A following perturbation of gene B
Measurement: gene expression by RNA-seq

Increased expression (425):
YPEL2, HSD17B8, TMEM231, FASTKD5, IRAK3, LEFTY1, B4GAT1-DT, DPYS, UBAP1L, PALM, IL1RAPL1, ESRP2, CLVS2, KTI12, SEC14L4, CHCHD10, PCDHA11, ABCB9, MECOM, ARHGAP27, CRTC2, EYA2, ZFP37, SP8, H2BC10,
AGPAT3, FBXO6, EFNA3, FSTL5, MT1F, MT1H, RAPGEF4, TRIM35, ZNHIT2, MAOA, DUSP5, DCX, HYCC2, SHISAL1, SPATA20, RNF144B, APP-DT, STX1A, SLC35F4, SAMD8, STPG4, DAP, MYRFL, FAM171A2, ARHGEF28,
TADA2B, GPR27, AKR1C1, EFNA1, FBXO3, PLAAT5, GBA1, LIPT2, XKR9, TLCD3B, GABRA4, MORN3, C19orf67, INTS6L, PNMA1, NBPF19, CRB2, PGGHG, OSGIN1, USP27X, SEPTIN4, PDLIM1, FRMD8, NME1, DNALI1,
MEF2C, CSMD3, LOC112694756, KCNJ4, CORT, LMO1, ZNF800, PKP3, TRPV6, TEX46, MCOLN1, DPPA5, ATP8B4, KIF25, OXT, TUFT1, MMP23B, MMP21, FBXL16, BCL7B, ETV7, RNF32, NPDC1, SLC22A3, CFAP58,
C12orf42, P4HTM, FAM89A, KIF1C-AS1, TRPV4, NFKBIL1, CA2, GADL1, BSN, SENP8, RDH12, ZNF610, PER2, H2BC18, MDFIC2, SPNS2, PARP10, GPR183, BCHE, KCNE5, CRIP2, PNLDC1, TRIM17, SLC2A9, GPR139,
PABPC1L2B, DDX18, SAMD13, CASKIN1, SAPCD1, SLC10A1, CASP10, SPDYA, SEMA3C, L1CAM, MEX3D, ZNF630, OR2AT4, PDE4A, TMEM236, CIDEB, SLC35A2, CADM3, SLC1A2, NUP37, APOBEC3H, C1QTNF9B, GTF2IRD2, ANO7, DNAJC30,
TRIM39, MASP2, TMEM106A, ZNF600, RAG2, ABHD14B, SEMA4G, TEP1, GATA4, HSD11B1L, NR1I2, TRHDE, ICOSLG, BCAR1, NECAB1, MED20, FMNL1, NPR1, COLEC10, GIP, TRO, SELENOM, PI15, OGDHL, ADCK2,
ADHFE1, METRNL, FAM24B, PLAGL1, PPARGC1A, H2AC21, HECA, COL6A3, BTBD6, VMA21, PRRG4, SPDYE18, SERTAD1, SPATS1, GGT1, COQ8B, CAPN13, PLEKHO2, USH1C, SLC38A12, TAS2R4, TIMM23, ENPP6, JCAD, PGAM2,
IFITM5, TIGD1, CDHR1, PABPC4L, SLC9B1, UBQLN2, MAP3K15, OR56A1, RGS17, ZNF540, MKRN2, SWSAP1, PCDHGA6, TMBIM1, SARM1, CDH18, HTR1E, TMED6, CNTNAP1, CALHM2, SMAD9, ARHGAP21, FRS3, ZNF674, ANKRD13B,
C4orf51, ACSM3, TRIM21, DNAJC28, RAB3IL1, SPATA33, GNG8, CMTM1, TCIRG1, NAIF1, C8orf58, ACBD7, CCSAP, G0S2, C17orf107, PLA2G4C, NAP1L5, RASGRP1, NGF, SPATA12, DAGLA, FAM149A, ZNF653, LHX4, ZNF497,
ATP10B, GPR68, SERPINB4, AOC2, CNR1, ART3, EBP, BTG2, ZNF837, ADRA2A, CCDC71, LMX1A, KCP, PEX11G, NFKBID, KLK10, LHX8, RMDN2, CNGB3, LIN7B, PCDH15, ZNF140, VWA2, ZNF333, LRRC19,
MSR1, RPGRIP1, VAV1, RNF207, CRADD, LRRC3, ITGB1, USP35, GADD45A, SERPINA5, DKK2, FOXO4, UQCRQ, OGFOD2, RASGRF1, ZNF487, GPATCH11, ANKRD7, SNAI3, SEC31B, CACNA2D4, TMEM220, ZNF319, SMG8, CHRDL1,
TMEM81, VIPR1, KLHL21, NELFA, RBX1, MYRIP, CD37, RHOB, NTNG2, METTL24, HRK, TESK1, PRSS27, HHIPL1, NLRX1, ARID5A, PPFIBP2, MGAT5B, CEP70, TRAPPC2B, MT1E, LRTM1, FIBCD1, KCNJ10, SLC7A8,
PLA2G15, ZNF30, ANKRD33, DCLRE1A, KANK3, DGKI, AZIN2, ADIPOR1, RPL22L1, CACUL1, DNAJA3, USP44, ARL2, RBFOX1, PLRG1, RPS21, RPL24, COIL, DDB2, ADGRL3, TCF20, COPB1, C1D, TCP11L1, PILRB,
IFRD2, IP6K2, ZNF75A, ELOB, EAF2, QTGAL, CHST15, C5orf47, APOBEC3F, IDNK, MTSS2, SLIT1, GCC1, ATP10D, SYCE2, ITGA1, SCN4A, ZBED8L, TMEM107, ATP13A1, POLN, PLOD1, SLFNL1, MTF1, MAP3K9,
POLQ, PRPF4, MED25, PMS2, CIAO3, SLFN13, LURAP1, CDKN1A, LIMCH1, FAM120C, POFUT4, SH2D3A, LPAR6, ANKRD45, EHHADH, FAAP20, LDAH, JMJD4, IKZF5, ELL, ITPKC, PER1, ANGPTL4, ZNF26, GSTK1,
EIF6, PPP6R2, P2RY12, ATF7, CLSPN, PSEN2, PTRH1, BLMH, SPSB2, PGAP3, TTLL12, CSTF1, UBA3, RHOD, CHUK, ATP8B1, CIZ1, TMSB4X, EIF5A, BPGM, PCNX1, DNAJC1, PAK1IP1, MFN2, SWAP70

Decreased expression (313):
PGLS, MAP2, GRINA, SHTN1, NEK2, GOLGA2, INPP5A, ZNF267, GTF2B, GOPC, CCDC125, ARL16, AAR2, RMDN3, SRP68, KIAA0408, PLCD1, RIMOC1, SNX11, TM2D2, TP53RK, PRPF18, TMEM276, VIRMA, HMBS,
RSPRY1, ECHDC2, DHDDS, DCAF11, RRP9, MSI1, UTP23, ANKFY1, PTCD1, SEL1L, SNIP1, ERLIN2, ELOVL6, ZFP90, ZNF621, FEZ1, DPH7, M1AP, ALDH16A1, EPHX2, PALD1, CYB561D2, NDUFA8, KATNAL2, AKT3,
CROT, CCDC149, ADAMTSL3, ADO, PRDX3, PIEZO1, FAM81A, EXOC2, BRPF3, CHD3, TTC8, GPANK1, LMLN, LOC124904942, NPTX1, GLRA2, ZFAT, MFSD6, PPT2, SETD1B, ATG9A, MAP2K5-DT, TMEM115, SLC12A8, CFTR,
MIF, SPRTN, CYP11A1, PI4K2B, SYK, ABCB10, CNGA1, TMEM43, LINC02610, FIRRM, PLPPR2, SPACA6, PABIR2, RETREG3, ZNF74, TMLHE, CCDC97, ARAP1, TRIM61, IAH1, STK17B, ZNF18, RBM15, FGD4, QTRT1,
SLC16A12, EPS8L1, VCF1, FAM32A, SRSF8, SLC25A11, MLPH, MLLT1, THUMPD3, TMEM229B, E2F8, ZNF175, CPNE7, JRKL, PXMP2, PPP1R14B, TM9SF1, ATF6B, TSPYL5, PRPH2, EID2B, BAG1, VAV3, ABHD2, LPAR3,
CACFD1, UBXN11, SCN1A, KCNN3, NANP, PKIG, METRN, RARA, RFX5, RFX2, ZNF549, SLC6A16, TMEM201, PINK1, LOC728743, ZSCAN1, ARHGAP23, GALK1, KIF3A, EIF3G, EVI5L, ANXA3, ZNF839, LRRC3B, PHOSPHO2,
NOL12, RDM1, FOXO6, INPP5F, MACROD1, UBR7, SUGCT, ZNF318, TLE1, CYP2U1, WDR19, ADGRG2, ACP6, CEP162, CALM2, AHCTF1, HOMER3, EEIG1, FARSA, RNF157, POLH, IRS1, DYNC2I1, MOGS, TRMT1L,
MTCL3, NDUFB9, MAP3K2, KPNA2, APH1A, RAB4B, WSCD1, SYT9, CHPF, DPYSL5, ZNF761, ITGA7, DBI, APP, PLEKHA7, ZNF431, UBE3C, CEP170B, ABHD13, COASY, DOP1B, PGAM5, AFDN, ASCC1, ARHGAP1,
RANBP3, FLRT2, RAB11FIP5, NFIL3, TPRG1L, PSKH1, ZSCAN30, AOPEP, NOTCH2NLC, TIPE1, ZNF350, YAE1, TAP2, PEX5, BMPER, CLN5, SEMA6C, TBC1D23, ZBTB41, TP53INP1, SLC8B1, DCBLD1, ORAI2, ZKSCAN5, DMAP1,
MYCL, HMOX2, TSC2, SRC, MMP15, R3HDM4, PLEKHG1, KIF21B, SLC22A5, TSLIG1, IBA57, ADAMTS20, PHF11, KCNH5, AS3MT, SARS2, SAAL1, IP6K1, CLK4, ZXDB, SYT16, ATG16L2, AK5, H2BC15, TXNDC11,
TMEM250, BLOC1S2, ZNF316, TEDC2, HIRIP3, TRNT1, MACROH2A2, MYG1, HERPUD1, SYTL1, BRF2, ADAMTS13, PACSIN1, DMXL2, LOC102723564, TARS2, ZNF776, PPP1R1A, RABEP2, MYBPC2, SOX11, NAAA, WDR83, OXA1L, NXPH1,
PWWP2B, SMN1, FYCO1, POLR2K, PHLDB3, CLK1, MEX3A, MYOF, PCED1B, KIF9, AMT, ESR2, AAMDC, P2RX5, HEATR3, MYO10, FGF13, ORC1, UCHL5, PAPOLG, ING5, KIF1C, MAP3K3, OCLN, RRP7A,
CDK5RAP1, RPRD1B, PLXNB1, RASA3, DR1, YWHAQ, TBCD, LUC7L2, NDUFB10, SLC25A39, RSU1, CTSD, GNL3
